# AC-70-KV26_0.1uM

Organism: Homo sapiens
Source: Harmonizome dataset NIBR DRUG-seq U2OS MoA Box Gene Expression Profiles
Set type: drug perturbation
Association: gene-drug perturbation associations by differential expression of gene following drug perturbation
Measurement: gene expression by RNA-seq

Dose=0.1uM, 3-(4-(4-Chlorophenyl-4-hydroxypiperidino)methyl)indole, Dopamine D2 Antagonists targeting DRD2, HTR1E, HTR1F (Novartis, 133633)

Increased expression (2):
- PPDPF (pancreatic progenitor cell differentiation and proliferation factor)
- PGP (phosphoglycolate phosphatase)

Decreased expression (10):
- ATP6AP1 (ATPase H+ transporting accessory protein 1)
- RPL32 (ribosomal protein L32)
- C1GALT1 (core 1 synthase, glycoprotein-N-acetylgalactosamine 3-beta-galactosyltransferase 1)
- PIGC (phosphatidylinositol glycan anchor biosynthesis class C)
- FLCN (folliculin)
- COQ5 (coenzyme Q5, methyltransferase)
- PREPL (prolyl endopeptidase like)
- ABCB7 (ATP binding cassette subfamily B member 7)
- RPL4 (ribosomal protein L4)
- CDK1 (cyclin dependent kinase 1)

Link: https://pubchem.ncbi.nlm.nih.gov/compound/133633
